Set: CPC018 ASC 24H-mesoridazine besylate-10.0
Species: Homo sapiens
Database: Enrichr library LINCS L1000 Chem Pert
Set type: genes differentially expressed after treatment with a drug or compound
Resource: https://clue.io/

Up-regulated or higher (67):
LSM14A, CRELD2, ITGBL1, GMDS, APMAP, WASHC3, TANC2, GABRR2, KHDRBS3, ALG8, SLC25A13, PPFIBP2, ALMS1, HIF1A, ZNF407, SLC27A3, LIMCH1, LPAR2, CCKBR, PRY, PRPF18, RECK, H2BC8, CEP72, HBB,
ALDH9A1, RPA2, CTNNAL1, ASMT, ITPR1, NRXN3, ARHGAP33, IFNAR1, NPR1, CACNA1H, ARHGAP19, CEP104, CACNA1G, CDC14B, NR3C1, CCKAR, KAT7, LAMP2, ELF5, AXIN1, BNIP3, TMEM230, ATP6V0B, ITGA7, KIF1C,
CNDP2, PPIA, ASRGL1, CREB1, HSPA4, CUL9, GJB3, GABBR2, KAT8, MAU2, ACHE, HLA-DRA, AURKA, ITGB3, OGFRL1, ITGB2, ENPP1

Down-regulated or lower (57):
AGFG2 APOE APRT ARTN ASAP3 ATXN7L1 BBX BMAL1 BUB1 CEP135 CEP83 CGREF1 DENR DEPDC1 DHRS2 DPM3 DPY19L2P2 DUSP3 DYRK1B EIF3A ERAP1 ERC2 ERG FAM120A FMO2
FOSL1 FYN GJD2 GP2 HCG4B KCNK1 LYRM1 MYDGF NPM1 PIK3R4 PLSCR2 PLXNA1 PODXL PPIG PRKAR1A PRKAR1B RAE1 RFPL2 RFX1 RNASEH2A RPL18 SIKE1 SLC22A1 SLC30A10 SLC38A6
SLC3A2 SOX11 SRPK3 SSTR3 TICAM1 TMED10 ZNF83
